Set: CRCGN014_HEPG2_3H:H19
Species: Homo sapiens
Database: Harmonizome dataset Carcinogenome Chemical Perturbation Carcinogenicity Signatures
Description: mepyramine 39.6 um perturbation at 3 h in HEPG2 (Carcinogenome)
Set type: small molecule perturbation
Association: gene-small molecule perturbation associations by differential expression of gene following small molecule perturbation
Measurement: gene expression by L1000 assay

Increased expression (24):
- MAP7 (microtubule associated protein 7)
- ABCC5 (ATP binding cassette subfamily C member 5)
- CCL2 (C-C motif chemokine ligand 2)
- PPARG (peroxisome proliferator activated receptor gamma)
- CXCL2 (C-X-C motif chemokine ligand 2)
- INPP4B (inositol polyphosphate-4-phosphatase type II B)
- LYN (LYN proto-oncogene, Src family tyrosine kinase)
- STK10 (serine/threonine kinase 10)
- ERO1A (endoplasmic reticulum oxidoreductase 1 alpha)
- STIMATE (STIM activating enhancer)
- VGLL4 (vestigial like family member 4)
- TBP (TATA-box binding protein)
- HEBP1 (heme binding protein 1)
- KIF20A (kinesin family member 20A)
- PLSCR3 (phospholipid scramblase 3)
- NOTCH1 (notch receptor 1)
- AMDHD2 (amidohydrolase domain containing 2)
- RRS1 (regulator of ribosome synthesis 1)
- PLSCR1 (phospholipid scramblase 1)
- LCN2 (lipocalin 2)
- CRTAP (cartilage associated protein)
- SFTPB (surfactant protein B)
- NPDC1 (neural proliferation, differentiation and control 1)
- AGL (amylo-alpha-1,6-glucosidase and 4-alpha-glucanotransferase)

Decreased expression (16):
IARS2 SLC7A5 GNAS CNDP2 LDHD CASP7 RALA TARBP1 CCNB1 ATP6V1D TAS2R1 PLEKHJ1 RRP12 HTR2A NVL POLI
